Modulating Receptor-Driven Cdk9 Slam-Seq GSE156884 2
Homo sapiens, Enrichr library RNAseq Automatic GEO Signatures Human

Study: GSE156884
Set type: genes differentially expressed between conditions of a GEO RNA-seq study

Up-regulated or higher (250):
AASDHPPT, ACBD5, AEBP2, AFTPH, ALAS1, ANKRD39, AP1AR, ARID1A, ARNT, ATAD2, ATAD2B, ATG7, ATP2A2, BASP1, BNIP2, C18orf54, CAAP1, CAMSAP2, CARNMT1, CCNB2, CCNL1, CCNL2, CDC23, CDC42SE2, CDC73,
CDCA7, CDK1, CDS1, CEP152, CERT1, CFAP97, CFHR3, CFL2, CHORDC1, CIBAR2, CILK1, CKAP4, CLASP2, CLN3, CMAS, CMTM8, CMTR2, CNTN4, CNTNAP3B, COG2, COQ10B, CPSF2, CREB1, CSNK2A1, DCAF10,
DCTN6, DDX21, DEPDC1, DGKH, DLGAP5, DTL, DUSP16, EDEM3, EDRF1, ELL2, EPC1, EPHA3, ERGIC2, ERLIN1, EXOG, FAM107B, FAM133DP, FAM8A1, FANCM, FBH1, FBXL4, FGF13, FIG4, FNBP4, FNIP2,
FRYL, FZD6, G3BP2, GAB1, GABPA, GABRB2, GALNT7, GLRX2, GLT8D1, GPR180, GSK3B, GUCY1B1, H3-3B, HIPK3, HMGCS1, HNRNPL, HOMER1, HOOK2, HSPH1, HYCC2, IDI1, IGFBP3, INSIG1, IPO7, JKAMP,
KCNK1, KIF2A, KLHL42, KLHL8, KPNA3, LBR, LEMD3, LMLN, LMNB1, MAGI3, MAT2B, MBNL1, MEGF9, METTL15, METTL17, MFN1, MKRN1, MOB3B, MOB4, MOSPD2, MTBP, MTMR12, MTMR4, MYO1E, NAA16,
NACC2, NAMPT, NCOA2, NCOA3, NCOA4, NCOA7, NEDD1, NFE2L2, NFKB1, NKTR, NMD3, NME7, NPIPA1, NR1D2, NUFIP2, NUMA1, NUP205, PAK4, PCID2, PDE12, PDS5B, PDSS2, PHACTR2, PHIP, PHLDA2,
PIK3CB, PJA2, PKD2, PLA2G2C, PNPLA8, POU5F1, PPAT, PPIL4, PPP2R1B, PPP4R3A, PRKACB, PRKAG2, PTEN, PTPN3, RAB14, RAB1A, RAB3GAP2, RAB8B, RABGGTB, RAI14, RASEF, RBBP5, RBL1, RCC2, RNF13,
RP11-574K11.31, RPS6KB1, RRAGC, RRP1B, RSF1, RUMY1, SBDS, SCN2A, SDAD1, SECISBP2L, SGMS2, SH3RF1, SLAIN1, SLAIN2, SLC20A1, SLC25A36, SLC25A43, SLC2A1, SLC35F5, SLC40A1, SNTB2, SNX9, SOCS7, SPOPL, SPTLC3,
SRGAP2C, SRP54, STAM2, STARD3NL, STK38L, STRADB, STRN3, SWAP70, SYT4, TAF1B, TAPT1, TBX3, TCERG1, TDG, TERF2IP, TFG, TLNRD1, TMEM260, TNFRSF10D, TNKS, TPTE, TRA2B, TRAPPC8, TRIM11, TRIP11,
TRUB1, TXNDC9, UBE2W, UBE4B, UBL3, UBQLN2, UGCG, USF3, USP46, USP7, USP9X, VAMP4, VAPA, VTA1, WASL, WEE1, WIPI2, XIAP, YEATS4, YES1, ZBTB41, ZNF277, ZNF362, ZNF385B, ZNF770

Down-regulated or lower (250):
PPP1R15A, RGMA, MZF1, MIS12, FAM124A, ZNF286B, EYA3, NR6A1, LUC7L3, STPG1, RILPL1, WHAMM, ELN, ENO3, ACSF3, TOPORS, ATP8A2, ZNF114, GAS6, NOL3, HLA-V, ADAMTS7P4, WDR54, TOB2, CCDC136,
NT5DC3, PBDC1, SEC14L4, ZNF134, USP6NL, GLMP, TTLL3, ASGR1, S1PR3, RP11-43P5.1, RGS2, DRAXIN, ECH1, ATG14, CABP4, ASPSCR1, NLRP1, DAPP1, BTBD19, RP11-397E7.1, CA5A, PEAK1, PNPLA1, RBM34, FBXO9,
RAD52, PDE1B, DIXDC1, RP1-296G17.3, IFI6, MROH7, IRF4, BBS2, NKAPD1, SLC35E2A, C1orf35, BORCS8, L3MBTL1, ARMC9, KLRK1, ZBTB8A, MTPAP, CALCRL, ZNF281, ZNF75A, GADD45A, LRRC25, GPR161, GPR137C, PCYT1B,
POLE3, ARGLU1, IP6K2, ZNF557, EML6, ZNF432, SAMD12, DYNC2LI1, TRIM72, ST8SIA1, PNRC2P1, CCDC200, POLD3, SDC3, PNISR, CDH4, NRXN3, CYP1A2, SEPTIN14, TXLNA, ZNF66, ETS1, P2RX6, RTL10, ARRDC1,
CDKL1, FLCN, MRI1, AOPEP, PSPN, KLK2, RAB24, DDX17, EMC3-AS1, TAF7, CTD-2245F17.3, SULT1C4, IRF9, ADRB1, FKBP9P1, RSRP1, REST, RP11-216M21.1, PRSS27, KRT26, AREG, UPB1, EDARADD, ABCG1, MMS22L,
MTRNR2L3, CDKN1B, MESD, POLR1A, MRM2, MAP2K7, ZBTB43, RPL12P13, CCNI2, CCDC69, UPF3B, RP11-444E17.6, EEF2K, DNAJB1, ZDHHC8BP, TCTN2, SLC50A1, FOXL2NB, ACACB, CACNA1A, TSC22D2, MSS51, FAM27E3, MTRFR, CD209,
ZNF791, S100A7A, SMARCAL1, ZNF85, ANGPTL4, ZBTB7A, HOXC9, CSMD3, POU2AF1, VHL, SLC25A45, INPP5E, WNT2B, IFFO1, AKAP17A, LETMD1, PECAM1, FEZ2, EDA2R, UPF2, TRIM68, SYT11, ZNF616, TAF3, BRD1,
SLC43A2, ENPP6, ATF3, COA5, DDB1, LST1, COQ8A, C19orf25, SEH1L, CEP126, DARS1, RP11-361M4.1, STMP1, RP11-503N18.5, TTPAL, MORN1, TNFAIP8, FAM135B, JRK, DENND3, POU2F2, NBPF20, MAS1, TPRG1L, USP42,
ZNF136, PLEKHM1, USP49, HDHD3, CEP43, RABL2B, ATL2, RP9, ZFYVE26, PTGIR, ZNF426, TRIB3, CIROZ, CTF1, ZNF626, LRRC56, HLA-F, ITGAE, KLF6, SERPINA10, KLHL24, RASA4, RP11-462B18.1, P4HA2, UNKL,
TTC14, TRIM71, ZNF276, MFAP1, PALM, KCNJ5, PDCD7, RP11-437B10.1, LIN7B, ZNF286A, SLITRK1, ARHGEF28, RPL6P2, FITM2, ZFC3H1, CD3G, RBMX2, PGM5P2, TMEM116, LANCL3, PLD1, ZNF563, MAST3, STAC2, SRP19
